idiopathic pulmonary fibrosis DOID-0050156 human GSE44723 sample 850
Homo sapiens, Enrichr library Disease Perturbations from GEO

Study: GSE44723
Set type: genes differentially expressed in disease samples or models against controls
Resource: http://www.ncbi.nlm.nih.gov/geo/

Up-regulated or higher (288):
RNF128 CXCL6 ANKH ITK IRX3 FAM171A1 GAP43 SLIT3 CDC42EP3 SLC16A9 RCSD1 SNTB1 FAM241A SH2D1A SASH3 KDM5D SPINT2 EAF2 CELF2 ZIC2 PLPP4 ARMH1 TSPAN7 THEMIS RPS4Y1
ISG20 SCD5 COLEC12 MFAP3L SUSD5 USP9Y MX2 PODXL GPM6B SERPINE2 CYP4V2 ANK2 STK26 PCDHB14 SLC6A15 KLF4 TTTY15 GDAP1 LCK GHR PCDH10 CORO1A SERTAD4 NAP1L3 KRTAP1-5
TLE1 MEF2C MX1 NLRC3 ST8SIA4 SULF1 FRMD5 C3orf80 BIN2 HHIP FERMT1 MFAP5 PMCH CRYAB PCDHB3 C12orf56 FERMT3 KCNJ2 SCN2A SYNC CD55 IGFBP7 ITPR3 XYLT1 PLXNA2
TGFA CD3G TM6SF1 ENDOD1 MZB1 ZFY PLCH1 HHIP-AS1 GRK3 SLC7A5 RAG1 IL6 LINC00968 MYB HCLS1 APCDD1L-DT RAB27B RNF125 OCIAD2 FNBP1L ENPP4 APCDD1L SHISA2 TMEM170B CMPK2
KRT34 CYFIP2 FNDC1 STK17B RADX QPCT CRISPLD1 CDON LRRN1 GRB14 AFF3 FAM228A DSG2 DDX3Y MALL PAQR9 METTL21A PCOLCE2 CD53 CHST11 RAG2 GLDC NALCN RAMP1 KIF21A
NOVA1 NTF3 CRNDE SLITRK4 UBASH3A AHNAK2 KCNQ5 ECRG4 SFRP4 LOC100507039 DOCK8 OXTR GATA3 KLHL13 PPP1R14C CCND2 ITM2A FABP4 NRROS ABI3BP SLCO4A1 DPY19L2P2 SATB1 VSNL1 C3
CCN5 PNMA2 CD3D NCAM1 ANXA10 BAALC PSAT1 PVRIG SLC20A1 RHOH JPH1 EPB41 PTPN22 CHD7 BMP6 IRAG2 PTPRC PDGFA RORB HSPB7 ABTB3 IFI6 CDO1 ARHGDIB HTR2A
APBB1IP MN1 IL17RD ATP2B4 PECAM1 ALDH1A2 NCF2 PLCL1 SLC1A4 DNER BEND4 CRHBP STC2 DHRS9 PPP1R14A NTN4 EMB IKZF1 EPHB6 PDGFRL LINC01003 DSP CPA4 HOXA3 ARHGAP15
FAM221A NPNT TMEM200C BST1 ATP8A1 PRRG4 NRN1 KIR3DL1 NPTX1 ZNF423 ELN CHI3L2 SHISAL1 PLS1 GRIA3 BACE2 CD1E IL33 ALDH5A1 TPK1 PTHLH BCHE KCNN4 OSR1 FUCA1
ANKRD44 SH3TC1 IGFBP3 PITX2 HERC5 PRG4 LOC283070 GATA6 EML6 CCL20 TNFAIP8 SCRG1 FABP3 IGFBP2 BCL11B RBP1 SYT1 ST6GAL1 SPP1 IGFBP1 CDCA7 CXCL8 ABAT HPGD FGF1
ABHD2 SLC3A2 TXLNGY HECW2 P2RY8 KCNK6 NTNG1 IKZF2 CSGALNACT1 ISG15 PAX8-AS1 KIAA1671 RBM24 ADA KRT19 ATP2A3 SLC39A8 COL22A1 NLGN4Y EIF1AY ZNF385D HERC6 FLJ38379 VAV3 CD8A
GSTT1 PTPRR GCH1 BCL11A TIMP3 PLAC9 ARL4C SERPINI1 NTS SLC16A14 CCNE2 CADM1 SLAIN1

Down-regulated or lower (312):
CLDN23, MITF, XIST, RARRES2, CDKN2A, SESN3, SLC12A8, LOC100506922, EPHB2, TNFRSF11B, KLF9, IQGAP2, RBMS3, HACD4, FKBP1A, FAM167A, KYNU, TP53I11, PXDN, SNAI2, ANLN, LOC374443, KISS1, IL7R, KLHL5,
CPED1, GNG11, TRABD2A, ADAMTS5, CEP112, ARHGAP28, ABCA6, ANGPT1, IL1R1, F2R, TGFB2, PLK2, CRISPLD2, A2M, TEK, VWA5A, ACTA2, HTATSF1P2, SAMD5, RHOBTB3, PDE4D, EDNRB, MAP3K5, KIF18A, RGN,
SRPX2, GDF10, VAT1L, DGKI, PLN, LAMA2, NEK2, FAM162B, ITGA1, GPX3, KCNE4, VCAM1, FILIP1L, WDR35, RORA, NR2F1, KRT7, SLC38A4, LOC100506100, SCN9A, STEAP2, NQO1, ALDH1A1, DLX2, NOX4,
SCG2, MANEA, LPAR1, CCN3, LRRN3, MAOA, GRAMD1C, LDB2, LOC100509621, MATN3, FOXF2, IL7, RASL12, HGF, WFDC1, NALF1, LINC00473, TMEM119, AK5, FGF13, FMO3, PTN, ARHGAP6, ACTC1, EYA4,
GNAI1, MXRA5, PCMTD1, PLA2G5, CXCL12, BNIP3, MMP3, IL18R1, HTR2B, RASGRP3, PIEZO2, CPS1, SLITRK6, ADGRG6, ZNF608, ROBO2, AMPH, PPFIBP2, DLL1, FBLN1, TMEM220, TMTC1, TBXAS1, ST6GALNAC3, MAGI2-AS3,
UNC5C, KANSL1-AS1, TSIX, HTATIP2, SGO2, ANO3, OLFML1, PRKAR2B, ANO4, ID2B, MYOCD, ACTG2, TRPC6, TMT1A, NUDT7, ELMOD1, PRDM6, LPAR6, SLC16A4, THRB, PYGL, SGIP1, ABCG1, TFPI, PSG1,
SLC7A11, SMIM43, DOK6, PDGFD, RCAN2, FBXO32, FAM13A, SAMD11, MAPK10, EEA1, YPEL4, CLEC2B, LOC100130938, PTGR1, DIRC3, CENPE, CREB5, NRGN, ROR2, SNCA, SEMA3A, C4orf33, CD248, SLC35F3, CHL1,
F3, LXN, LINC02381, OSBPL1A, GPNMB, ACVRL1, NDNF, NCKAP5, PSG9, RGCC, FGF7, EVI2B, ACSL4, PCDH18, FLRT3, HNMT, ERRFI1, TMEM176B, MAB21L1, INSC, ARRDC3, HEY1, DEPDC1, STOM, CCBE1,
LOC645722, NOG, OTULINL, AOX1, GUCY1B1, FLJ35700, TOR4A, SCRN1, RUNX2, IL13RA2, DMD, TSPAN12, CD36, LINC01140, PRKAA2, PSG5, TOX2, LOC338620, MANBA, LINC00619, OSR2, GASK1B, PDE4B, CASP4, SST,
RAB31, CYB5R2, PRSS35, NR4A2, SLC24A3, TSLP, SHC4, IL1R2, SHANK2, FOS, RGS17, OLFML3, CEBPD, DAAM2, CARD16, EEIG2, SNCAIP, IL11, LRCH2, SERPINF1, MLPH, GLB1L, PF4V1, PLPP7, CCDC102B,
NRK, TRPA1, RALGPS2, LOC100128727, FOXF1, TNFRSF1B, MASP1, RSPO3, AREG, COLEC10, DHRS3, PEAR1, MGARP, EREG, SPON2, GSTM5, PTPRE, HSD17B2, DOCK4, F2RL2, CCN4, BOC, LAMB1, TRNP1, GPR137C,
TMEM98, ZNF295-AS1, TP53TG1, PROCR, SELENOP, MME, MCTP1, OGFRL1, CHRM2, KIF14, COL3A1, PIR, DENND2A, ARHGAP24, ACAD11, CYRIA, GAS2L3, SEMA6D, AKR1C3, SYTL2, SERPINB9, SRGN, MMP12, PTGS1, IL12A,
RPS6KA6, TYRP1, PDK4, SALL1, CYTL1, ABHD17C, SCN4B, ALDH1A3, HOPX, CHN1, AKR1C1, CES1
